# BRD-K32292990_-666_HT29_6.0_h_10.0_um

Organism: Homo sapiens
Source: Harmonizome dataset LINCS L1000 CMAP Signatures of Differentially Expressed Genes for Small Molecules
Set type: small molecule perturbation
Association: gene-small molecule associations by differential expression of gene following small molecule perturbation
Measurement: gene expression by L1000 assay

Increased expression (9):
AKR1C1 AKR1C2 CDC42 DDIT4 FOLR1 GRN MFAP2 SCD TSPAN13

Decreased expression (11):
- TMEM158 (transmembrane protein 158)
- EIF5A (eukaryotic translation initiation factor 5A)
- CCL18 (C-C motif chemokine ligand 18)
- 1060P11.3
- PTGS2 (prostaglandin-endoperoxide synthase 2)
- TIPARP (TCDD inducible poly(ADP-ribose) polymerase)
- RGS2 (regulator of G protein signaling 2)
- FOSL1 (FOS like 1, AP-1 transcription factor subunit)
- IER3 (immediate early response 3)
- INPP1 (inositol polyphosphate-1-phosphatase)
- PHLDA1 (pleckstrin homology like domain family A member 1)
